Prdm1 (DataSet_11_106)
Mus musculus, KnockTF

Method: differential expression after knockdown or knockout of a transcription factor or cofactor; direction is not given

Most changed genes, in the source's order (500):
Eif2s3y, Guca2a, Fgf15, Naaladl1, Reg1, Bex4, Pyy, Mreg, Snca, Bach1, Erdr1x, Snx8, Folr1, Slc5a8, Ociad2, Lbh, Egr1, Dpp7, Pmp22, Nt5e, Gcg, Pcyt1a, Per2, Ddx3y, Lxn,
Ctsl, Nox4, Lman1, F2rl1, Slc6a6, Gns, Tceal8, Abcc2, Lgmn, Ceacam1, Gas6, Gltp, Tcn2, Dusp1, Zfyve26, Maob, Bmp7, Ctsz, Qdpr, Flna, Enpp5, Cuedc2, 1700025G04Rik, C2, Sct,
Cldn4, Efna1, Sacm1l, Cln5, Lrat, Ssx2ip, Pcsk9, Rpa1, Gpx3, Prkab1, Ctdspl, Fem1b, Xist, Mamdc4, Lrrn1, Gaa, Podxl, Gsta3, Ramp2, Ctsh, Gnl3, Kctd10, Itgb5, Ncbp2as2, Reg3a,
Mafg, Eif4ebp2, Limd1, Suz12, Tax1bp1, Sppl3, Mep1a, Serinc1, Aff1, Hbb-b1, Rragc, Cx3cl1, Atp6v0a1, Snx1, Ccdc3, Tbl1x, Commd10, Lsm10, Fibcd1, Pja2, Hsd17b7, Atp6v1d, Vat1, Rasa1, Tpcn1,
Rab40c, Dab2ip, Ift52, Usp47, Clcn7, Tmem183a, Mmp15, Tjp2, Krabd3, Mapre1, Cygb, Ythdf1, Arl8b, Igf2bp2, Tcf4, Timm8a1, Prdx5, Arl1, Ripk1, Vps18, Hexa, Tmem9, Dtx3, Anxa11, Pygo2,
Sf3b5, Sqle, Mrpl36, Camk2n1, Nsf, Hoxb5, Stk4, Arsa, Lrp12, Pex19, Tulp4, Ttc13, Lbr, Mst1r, Akap19, Clu, Nts, Ncstn, Arhgap18, Amdhd2, Slc34a2, Fdps, Ca13, Capn13, Acly,
Gtf2h1, Myo6, Tbl2, Adk, Grb10, Myo7a, Ap3d1, Aftph, Gbf1, Rabl3, Pnpla6, Ccnd2, Creld2, Dab2, Alas2, Acox2, Tst, Prss8, Prkar1a, Ttr, Sgpl1, Ghr, Naga, Kif21a, Pigq,
Tlk2, Slc25a25, Cant1, Ddx54, Sorl1, Slc17a5, Tm9sf4, Mfn2, Grina, Uchl3, Slc22a5, Rnf44, Defb37, Usp33, Pdgfra, Snx11, Hexb, Ppp1r8, Ass1, Cops2, Plekhg5, Nubp1, Leng9, Nans, Armcx2,
Copa, Taldo1, Plekhb2, Spp2, Rpia, Hoxc6, Fstl1, Itpk1, Dynll1, Cap1, Psmd8, Mfap3, Snx24, Csnk1g3, Gna13, Abat, Ppid, Ralbp1, Lemd2, Tcirg1, Ddx1, Hsd17b12, Lsm12, Lsm5, Rfc2,
Cops4, Ubc, Clmn, Tes, Zcchc8, Amigo3, Ubp1, Pdcd10, Dok4, Dnase1, Slc7a5, Casc3, Sirt7, Cog8, Etf1, Psmd13, Gcc2, Ganc, Anxa13, Ccng1, Fbp2, Mier1, Nucb1, Nsfl1c, Arhgap1,
Iqgap2, Hsd3b7, Ralb, Ddc, Herc2, Vps53, Polr2g, Tgoln1, Sema4a, Pias4, Morf4l1, Vps35, Atf4, Acat2, Gcnt2, Lin54, Elavl1, Metap1, Sgpp2, Sec63, Wdr75, Cox18, Npl, Immt, Psmc3,
Rela, Gal, Ttyh3, Rhot1, Stip1, Cpne8, Ppp2r5a, Tbc1d13, Strap, Fblim1, Jtb, Cstf2, Morc3, Pdk3, Nars1, Mlxipl, Dazap2, Rbm5, Manbal, Ets2, Ap2m1, Gsto1, Uap1, Rars1, Mycbp,
Hoxb4, Nedd4l, Anxa4, Entpd2, Gata6, Chfr, Scand1, Herpud1, Appbp2, Man2b2, Slc35b1, Ttc1, Ddah1, Tmem50a, Xlr4a, Sptlc1, Rfwd3, St6galnac2, Ap2a2, Kars1, Hmgn1, Nudt9, G6pc1, Rhob, Pglyrp1,
Tfrc, Rhbdf1, Chuk, Grn, Stau1, Actr3, Rabgap1, Itgb4, Pdha1, Sipa1l1, Mrps18b, Tnfrsf11a, Rbmx, Entpd4, Ttc3, Cd2bp2, Dpagt1, Anxa6, Dpp3, Man2b1, Gtpbp2, Stxbp2, Gipc2, Necap2, Xbp1,
Chkb, Tbrg1, Mcl1, Ppp1r10, Psme3, Bag4, Rpn2, Kctd6, Dhx30, Ube2f, Gnpda1, Camk2b, Ccar1, Hmgn3, Usp54, Lrp4, Mid1ip1, Fnta, Purb, Ret, Thyn1, Arhgef3, Pgd, Phpt1, Nptn,
Tollip, Gba1, Rnpep, Gps1, Gtf3c2, Asb8, Dgcr6, Smpdl3a, Mrpl11, Lmo4, Rab5c, Calm2, Impact, Inpp5a, Actl6a, Sqstm1, Hp1bp3, Rpl36a, Mrps21, Park7, Cotl1, Ostm1, Stat3, Acp2, Ddit4,
Ppp3ca, E2f2, St3gal3, Ankmy2, Agtrap, Aamp, Dctn6, Gadd45a, Aars1, Rab35, Zfp292, Elovl5, Slc6a8, Mep1b, Ctnna1, Cyld, Ctss, Upf2, Pdpk1, Raf1, Erp29, Gusb, Ankfy1, Mrpl54, Psmc5,
Map1lc3b, Zdhhc12, Ptma, Wfs1, Nup85, Rpl18, Midn, Lamp2, Mrpl24, Slc7a7, Cd59a, Tpst2, Prkag1, Ide, Cdk2ap1, Ibtk, Tex261, Limk2, Brms1, Nenf, Tcf21, Cstb, Psme4, Bcas3, Clic4,
Dhcr24, Ep300, Upf1, Bola2, Bap1, Khsrp, Ehd4, Isg20l2, Ube3b, Dync1i2, Ppp6c, Rab4a, Neu1, Preb, Dnajc5, Tcp1, Ttc7, Acsl3, Cdc25a, Klf3, Uaca, Cav1, Slc7a8, Fkbp9, Stx5a,
Nxf1, Dio1, Arid3a, Copz1, Psap, Igfbp4, Sec24b, Skap2, Sdc3, Plekhm1, Commd9, Fgfr1op2, Mrps30, Rae1, Plrg1, Snx9, Fads1, Skil, Lss, Igf2r, Pxn, Csnk1g2, Trim26, Abcf3, Hip1r
